Organism: Homo sapiens
Source: Enrichr library RummaGEO DrugPerturbations 2025
Set type: genes differentially expressed after treatment with a drug or compound
Resource: https://rummageo.com/

Up-regulated or higher (1480):
COBL, PNLIPRP3, MEAK7, DLX4, FAM241A, SPTLC3, MAPK15, HPS3, GFM2, SND1, NFASC, BPHL, SLC25A27, PCDHB10, SCG2, GATB, TMEM175, SLC16A3, STK17A, SAMD4B, PTRH2, HLX, RARA, CDA, CITED2,
KLF7, HES2, ARC, FCHO1, CHGB, PLEKHA8, TMCC2, RGS3, LAMP2, WBP2, ARL4C, EXOC6B, PTGES, PAGE1, PLOD2, EGFL7, CRH, KRT5, AMPD2, RIOK1, NEK9, RGS9BP, SLC25A23, NDRG4, COL1A1,
PSMD1, ALG3, METAP2, SLC38A3, SHB, BCL2L1, OSER1, ARF4, NUDT10, AGTR1, EIF3I, GNGT2, SNTA1, CLTB, SLPI, PELO, UQCR10, CYTH4, FAM3D, TMEM14B, PKM, LRRFIP1, TEX48, ZNF558, DUSP3,
TMEM187, ANKRD13C, PRKCH, PLA2G12A, GABARAPL1, PMPCA, SCAP, GPRIN1, CNTN1, IGFBP2, MXI1, ADISSP, RSAD1, PLD3, RUVBL1, BEX5, VPS53, TOR1AIP2, LDLR, RASD2, CLN5, PPM1J, PES1, PVALB, CPNE6,
MARCHF2, LAPTM4B, SLC33A2, HSPA9, FSTL4, BLCAP, RAB3B, SNAPC1, DUSP10, FBXO33, KRT81, CD68, IGFN1, CTIF, SERPINA1, LRPPRC, LRRK1, FTSJ3, ADM, TAC4, MLF1, GATA1, LONP1, PGK2, GGT1,
CRYBG2, CYFIP2, SLC35E4, ZC3H10, DAW1, SYT7, DHCR7, P4HA2, SLC35D4, RFK, SHD, ITGA3, TSPAN9, HEATR6, MC5R, MFSD1, PNMA5, LTF, AJUBA, SLAMF7, FBP1, TTC32, IFI30, POLG2, CCDC80,
HGS, CDC34, FXYD7, TCEA2, PARS2, PIGM, PCMT1, TNFSF9, HBEGF, RAB31, KIFAP3, NOTCH2NLB, WNT9A, LCE1F, IFTAP, AHNAK2, PTGR1, RPL23, SNX29, MAPRE2, GPR20, SLAIN2, CACNA1H, UPP1, COPG2,
ARL6, SH3RF2, DTNA, C2CD2L, WFS1, KCNK3, CDK20, SERPINB4, STPG1, PCID2, PPP3CA, RPL9, MOSPD3, SLC6A6, GNPDA1, TMEM230, SEC22B, FAM47E-STBD1, ABHD4, PODXL2, NLRP5, AKR1B10, CD53, KDM5B, SPANXA2,
PRSS23, MAP1B, ADGRF5, DPM1, NMT2, DYRK3, TIMP4, PSMC4, RAET1G, PHOSPHO1, GHITM, PDPK1, DLL3, GJB4, EEF1A2, HMOX1, ZBED11, COMMD6, TMCO6, ZNF841, RGS4, QSOX1, MMAB, ITGAD, SLC25A39,
FOLR2, DFFA, DCLK1, AQP3, COL13A1, CHORDC1, RAB10, SH2D3C, TNFSF14, NXPE3, AMIGO2, RGS2, FAM219A, GADD45G, PSG4, OLFML2A, OTUD1, NRG1, SERPINB2, MDH2, H2AC25, BBS2, ACTR3B, IL24, AMZ2,
RTN3, GEMIN8, RRP9, TOX2, CRBN, TBC1D2, KRT79, MPC2, CALB2, CXADR, PI3, MICA, NABP1, SLC22A17, UROS, NOTCH3, MXRA7, TCP11L2, BNIP3L, KBTBD8, KCNAB2, IGF2, UNC5A, PSD4, SSX1,
UBE2D1, NOP10, MARCHF9, ARRDC4, ASAH1, LRBA, ASPH, HCN4, NEFM, EPB41, TMCC3, COL6A3, UNC5CL, AHR, RNF139, ZMIZ2, NBEA, IGSF8, PLB1, SMYD3, ORMDL2, NDUFB3, HIBADH, EML6, RAB7A,
VSIG2, SMPDL3B, RPS10, RPS18, PANX3, PREPL, TINAGL1, DOP1B, METTL23, CLN8, PMEL, PUDP, SCPEP1, MYO5B, ABTB2, TLE1, REEP6, GAB3, CPM, CHEK2, ZNF554, AMBN, POLD4, TMEM179B, SMAD2,
ZSWIM7, HCN2, VMP1, NSFL1C, FAM229B, TIMP2, SHC1, RAB39B, AGTPBP1, ATP6V0D1, GK, DOK7, TDRD15, ADCYAP1R1, DPCD, TPRX2, SRGAP2, HECW1, EPB41L4A, CCL7, SOD2, GLIS3, VAT1, NAP1L3, CXXC1,
HINT3, SCN4B, SRCIN1, STX1A, MRPS31, AKTIP, LZTS3, MAPKAPK2, ONECUT2, SPANXB1, NPRL2, ATF3, MLPH, TOMM20, ANO10, TDRKH, NOC3L, STX10, ATP6AP2, MYO6, SGTB, MRPS33, DHRS7, SSTR3, NOC2L,
EIF3M, SLC17A5, AHSG, RABEP1, SEC61G, RNMT, CYLD, TENM1, AGXT, EIF4E3, STC2, BAIAP3, GOLT1A, TMEM59L, CES5A, SGPP1, BET1, PTPRM, HEBP1, PPA1, KRT17, ITGAX, UGCG, MLLT3, SERINC2,
ABCA7, NUAK1, MGST1, ZNF143, ADD2, SCFD1, RPS28, CLDN4, CTR9, NEU4, CLCN7, TAF13, ATP6V0B, FIG4, ZFAND2A, DDC, OLFM2, RPS12, MAP4K2, RELL2, FSHR, FAM107B, ABI3BP, OXLD1, NRXN2,
ITM2C, L1CAM, PSMD2, BBS10, CLIP4, RUNDC3A, TBC1D23, TPD52L1, PEX5, SLC25A30, MYO1B, SPTAN1, PHLDB2, RNF7, C1QC, VAC14, SNPH, SLC24A3, IDH1, NTNG2, RARS1, LAMTOR5, SCG5, OXSM, AMN1,
RPS5, ERBIN, SOCS3, MTURN, SCG3, RCAN2, PBX1, PTCD2, HERC3, ZNF217, BEX4, BCCIP, CCDC191, EPS15, SH2D5, FUCA1, HOOK2, PSMB2, PLAA, FOSL2, OSMR, ATCAY, CARS2, THAP5, DLGAP3,
GJB5, TSC22D1, FXYD4, NELL2, CTSH, HSD17B4, NDUFB9, MAPK4, PLCD3, PTPRE, LMTK2, RNF11, DHRS2, CLASP1, C20orf141, RIC8A, NHS, MAGEA10, PKD1L2, ZNF280A, PRR16, SEC14L1, NOAZFP, STMN2, TRNP1,
PCSK1N, CIAO2B, FOXO3, PERP, MSRB1, OTOGL, PLAAT3, NCAM1, SLC4A5, PFDN6, EIF6, IFFO2, CXCL8, SLC12A8, KDSR, CFAP263, TMCO1, ALDH3B1, PTPN22, LYPLAL1, EMC3, RNF167, NR3C1, EIF3L, GOLM2,
COG2, RUFY4, SLC6A19, SMTNL2, LRFN1, SDHAF3, CAMKK1, ULBP2, COX6A1, FGFR4, PGK1, STRIP2, RRAS, NECAP1, KRT80, EPHB2, VEGFA, ERRFI1, PUS7L, ALPG, PTPRU, HABP4, TSPAN12, NCF4, MICU1,
ANKRD24, OXA1L, LRRC15, NAA38, MRNIP, CORO7-PAM16, RPS6KC1, SLC30A1, ASIC1, DHX32, GNB1L, CYSTM1, ELP2, CETN2, ILDR2, MAFK, TGFBR2, DAD1, ABHD6, MAP1LC3B, CAMLG, TNFAIP3, EDEM2, SLC1A3, EVI5L,
TMEM45A, AP1B1, RANBP6, SH3BGRL, SPATC1L, TM4SF1, TXNIP, UTP25, ATP7B, WHRN, BHLHE41, SEL1L3, FSTL5, NPC1, COL5A2, GTF3A, F2R, GPA33, MYLK, KDM4C, COX14, GBE1, NYAP2, RALA, GIPR,
GATA2, PLBD2, MAGEA9B, MYO1D, CYP4F11, MICAL2, STAU2, ACO2, PTPRF, TSGA10, ABLIM1, PSMB1, PAGE4, ERMP1, POMP, TUBB4A, FTH1, BICDL1, BPIFB3, PSMD6, ADAM15, PNPLA8, GLCE, COL4A6, GSR,
ASNS, ARMCX2, TOB1, OAT, SLC38A2, PARD6B, CARMIL2, CAMK2G, COXFA4, NAT8, AVPI1, SYAP1, ADGRB2, PRDX1, RALGPS1, NUDT11, NANOS3, RIMS3, QTMAN, TMEM120B, TXN2, DAPK3, ENPP5, GPRC5A, SLC14A1,
PLGRKT, DYSF, DNAJB2, HADHB, RITA1, HES7, KIF20B, EPDR1, H2BC5, GRN, RAB27B, ASMTL, ZC3H12A, SYT12, CD163L1, CHML, DEFB103A, GAS6, AKAP3, CHURC1, PRSS55, STX7, NIT1, DUSP28, ESD,
CNN1, CLUH, GPX3, SHQ1, TMC5, EFNB1, ARL4A, SEPTIN3, JPH2, PDCD6IP, FTL, PLCXD2, BIRC3, EFNA3, MRPL33, C11orf86, PNPLA2, KCTD11, PMM2, SEPTIN6, ADRA1B, DGCR2, CUL4B, CREG1, HERC4,
SIRT7, TMC6, ATP6V0A1, F2RL2, FGGY, MAP2K3, CISD1, TMEM38B, CEP290, LTA4H, ACD, CRYM, SRGN, DACT3, FOCAD, CCDC69, MAGEB6B, TTC1, APOE, UBE2D4, EPB41L1, NEGR1, C1orf94, DUXA, DBN1,
RSU1, C1GALT1, AP1S3, L3MBTL3, GOLGA7B, NIFK, CYB5R1, BCAM, PGPEP1, MAN2B1, LARP6, RPL18, CRADD, SLC17A7, MCTS1, CD70, COPS7A, NTPCR, SPCS3, ETFRF1, FOXO1, BCAS3, CLEC4M, RHOQ, SH3BGRL2,
IL36B, DHX34, FLNB, PLA2G4A, GLRX3, DOK5, TXNL4A, YPEL5, CST7, KISS1, PABPC1, MAPT, KLF2, SPINK1, MTUS1, MYH14, RGS16, ETFDH, VEGFC, GCLC, RPL5, SLC50A1, TNIP1, DAGLB, VDAC2,
C11orf68, KICS2, TUFM, TTC5, SERTAD2, LCE3D, PRICKLE1, AKAP13, FITM2, TPCN1, BCKDHB, EIF3E, ABLIM3, HILPDA, MAPRE3, AMOTL2, GCLM, ITGA7, DNAL4, INTS4, PKIA, H4C15, SLC25A21, TMEM208, LYPD3,
AGFG2, CD300C, ZDHHC9, FGD3, ARMCX3, ACTBL2, LMTK3, GLRB, GIMAP5, DYRK2, PRPF40B, INAFM1, GDE1, ANKRD29, RFPL4A, PDGFC, KCTD17, USP9X, ST6GALNAC4, FAM90A24, FGFBP1, ATP10D, RGS7, TRAK1, RPL4,
ARFGAP1, STC1, FKBP1A, INO80B, ALCAM, CARNMT1, CLPB, CTSA, PPP2R5B, EZH1, HCFC1R1, TMEM186, NEDD4L, NPTN, LIPH, MYO15B, MAP2K1, SLC2A3, STYK1, CCL26, ALAS1, RPL34, DPH3, ELMOD1, TPT1,
PTPRN, EID2, MYC, PTX3, SAMD4A, IDS, UNC13B, ANAPC13, PDE2A, SERINC1, PLS1, PARM1, TMEM145, MYL12A, MCF2L, PIM3, ATP6V1B2, YIPF5, APMAP, TMEM86A, GLIPR1, INSIG2, SKAP2, TEX19, GNAI1,
GUCY2C, CLIP3, ANGPTL4, ANKRD1, KLK5, PLEKHB2, STOML1, YIF1A, FOXO6, ADAMTS6, ZBTB7B, HSPB8, CTSD, FCHSD1, SLC23A1, CLSTN3, TXNRD1, BEST1, NIPSNAP1, SERPINI1, CES1, GRIK5, COG5, PVR, CLDN9,
PSG11, ALPK2, AOX1, SUN3, PTHLH, AGAP2, PAQR5, SLTM, PPP1R26, NUAK2, LMCD1, TLL1, SLC45A1, CARMIL3, ZNRD2, DKK1, IPO13, MPP2, BKGD, KCNH3, PTGS1, IRS1, BSDC1, EFL1, APOOL,
CDK5R2, OCSTAMP, TFDP2, SYNJ2, GABARAPL2, BDNF, UCHL3, TBPL1, KIAA0319, TRAPPC1, SLC46A3, LIMK1, CAV2, ATP6V1A, COASY, MMACHC, SYTL2, UBL4A, CORO6, PID1, GADD45B, TNFAIP1, CYRIA, TUBA4A, TTC17,
NDRG1, NDRG3, STARD10, ENPP2, FAM89B, EIF3C, B3GALT1, DGKD, IER3, BEND6, OSGIN1, SYTL3, PACC1, MT1E, SYN1, SLC41A3, PSMA5, ALLC, ZNF19, CATSPERG, ITLN1, APLP2, CEBPB, TXNL1, CGB8,
DSE, GMNN, NLRP1, CDK7, ATG4A, PSMD12, GDAP1, DNAH6, KCNJ9, PRR20E, CCDC112, LUM, RUNX1, PLTP, C3, BSCL2, ATP2B4, IGFL1, VWA5B2, EHBP1L1, TMEM255A, MVP, GFOD1, SLC31A2, NR6A1,
ARID5A, IL11, ARHGAP26, IQCN, DCAF13, CACNG4, ING5, PLEKHA7, TTLL7, UBR2, NFS1, PPP1CB, CPNE7, SYNGR2, TMEFF2, ARFGEF3, PTPRR, DCBLD1, FAM234B, TWF1, REEP1, STAC2, TCEAL5, MRPS35, ALDH4A1,
ATP1B1, NRDC, ZNF775, CREG2, CD200R1, THSD1, ALKBH5, ACTR5, ABCB8, VWA5A, ATP2B1, HPCAL4, RRS1, UGT3A2, ATP2C1, EEF2, WDR26, MEF2D, MANBAL, RB1CC1, KPRP, MAPKAPK3, LPCAT4, ADRB2, PRKAG2,
CDCA7L, PINK1, STMN4, SEMA7A, ATP12A, PLA2G6, PCDH12, NATD1, IL2RB, PLEKHM1, PLEKHA6, ACAP1, SYP, KREMEN2, POMGNT2, ACTG1, PGM2L1, FILIP1L, DUSP14, SPANXD, PSG3, CGN, VPS13A, CLTC, FETUB,
GXYLT2, CARD10, EML2, ZCCHC14, TBX3, NEO1, SNCB, MPV17, PAWR, KRT3, SPAG9, EFHD2, ASCC2, AP4B1, SLC13A2, GDPD5, RAB11FIP5, ROS1, PITPNM1, KCNH1, CCDC47, PTTG1IP, HSDL2, GALE, TMSB4X,
TUFT1, STX4, LRP11, PCNX2, CSNK2A2, BCAP31, GPR108, RTN4RL2, RETREG2, BPIFB4, LRRIQ3, CALCOCO1, PLEKHA5, OLFM4, RPS20, ACADVL, MICU2, WIPI1, DNER, DEDD2, DENND2A, PALLD, HKDC1, KCTD12, SEZ6L2,
DTX4, TIMMDC1, ALS2CL, STK32C, KRT15, CDC37, SLC41A2, DVL1, ERC2, PSMD14, TNFRSF21, ETNK2, SLC2A13, SCN10A, COL5A3, NMNAT2, BBS7, PI4K2A, SRFBP1, ACOT13, TCTA, UTP3, ZBTB25, CCN3, PXK,
EIF3H, SERPINE1, CLSTN1, ROM1, LYZL4, TRIO, SMIM30, FAT2, DNAJC5B, DNAH11, CHCHD10, ASB5, FCMR, ANKZF1, FMN2, NGFR, CPOX, S100A9, CCDC124, MPPED1, TGM2, BMP4, FSTL3, SRD5A3, MAPK8IP1,
AK9, SEPTIN4, CPVL, LGMN, GPAA1, FA2H, RAC2, RAB11FIP1, MAP3K14, ATP5F1D, PLAUR, CHPF, DISP2, MT1X, ZNF385A, AKR1C8, HS1BP3, RHOA, CBR1, CCDC86, MBOAT2, CLNS1A, RRAGC, RAB21, ADPRHL1,
LILRA3, RPS15A, SUSD4, REPIN1, DPF3, HIP1R, STX3, MYCT1, HEMK1, RIOK3, SLC1A5, TSPO2, ZNF281, FAM167A, RALGAPA2, UBL3, REX1BD, VARS1, CENATAC, RHEB, COPZ1, GTF2F2, RRP12, MTFP1, CNIH3,
TMEM42, CYB5R3, PDE4DIP, WFDC10A, PGRMC2, CYSRT1, BFSP1, ELFN2, XIRP1, TBC1D17, BEX2, FAM171B, TGFB2, SCN4A, IL6, ABTB3, CTSB, CYB5R4, MAN1A1, MMP9, GJA1, SERPINB5, RRAGA, LURAP1L, IL21R,
ZNF774, GVQW3, RPRML, TMEM255B, NUDT5, PSMD13, EYA3, CRIM1, C1orf74, PSMB7, UCHL1, DUSP5, DMBT1, NPC2, CHMP1B, ALDH3B2, C14orf132, TATDN1, SDC4, MAGEB2, ARHGAP22, NME7, NLN, OR56A3, SERP1,
PALM2AKAP2, BLVRA, BEND4, NTN4, EPG5, OPN3, MIEF2, DYNC1H1, ATG9B, ETFBKMT, PSMD3, RPL18A, ADRM1, PPP1R3C, DMKN, HPCAL1, BEST3, SCGB1D1, GPR176, GALNT12, COX17, SCN9A, CCDC184, TRIM29, SLC20A2,
KPNA7, TOX4, FJX1, ATP1A3, PAQR3, SLC29A4, ESRRB, CEND1, BSG, BNIP3, UBE2H, SERPINB7, FCRLB, RTBDN, APCS, NPSR1, ERO1A, EEF1AKMT4, KLHL2, NFIL3, CCDC85B, ELOVL1, TPPP, MPZL1, SPPL2A,
ESRRA, CELA1, LLPH, CCNB3, PCDHA1, LAMB3, RIPK4, VCL, PFKM, ZNF664, TRIM10, PCDHB16, TMEM40, ATP6V0E1, WSCD1, EXT1, PTPRK, C18orf32, DENND4A, MCEMP1, THNSL1, DCBLD2, HMGCL, PLAC1, GLI4,
UQCRC1, FBXO46, ARL14, PFKP, MPST, GNG4, PTPMT1, SPATS2, RORA, TBCE, EXOC2, MXD4, SLC48A1, BCAR1, TMEM158, IL31RA, RAP2B, SPEG, F3, MLLT11, CDR2L, C1orf116, XPR1, CCN2, ALOX15B,
MYEOV, MYZAP, MKNK1, CLTCL1, EPAS1, FYCO1, DCAF6, IL33R, ABRAXAS1, METTL14, COMMD8, CHPF2, PLIN3, MFGE8, STXBP1, MRPS24, PHF1, RIMKLA, UBE2E2, FAM162A, ARHGAP30, PANX2, LMBRD1, SKIC2, RRAGD,
MTHFD2L, LACTB, FBXO32, PADI1, PGRMC1, JUND, B4GALT1, POLR1F, KIF21B, GM2A, COX6B2, RPL26, PSMA2, CDK15, MGST3, HPSE, MUC4, H1-2, SH3BP4, CYP1A1, KRT18, AP3S2, CBX6, NAMPT, HDAC3,
TRPM8, SMAD7, METAP1, KMT2C, BBS9, TTC21A, COX7A2L, KATNB1, KIAA1217, RTP3, CD55, ETS2, HDHD5, RAB3IP, SFR1, CRISPLD2, ATP6V1C1, ENO2, IQGAP2, ARMH4, MYH9, ZNF516, TPST2, ATP2B3, CRLF1,
DEPP1, BLVRB, VGF, GRID1, ATP6V0C, LRRC20, DNAAF3, SYBU, TSC22D2, ST6GALNAC5, PCOLCE2, TMEM205, TAX1BP1, OGA, PAX8, KCNK9, CD82, GOPC, ELOVL4, ALDOC, NUDT7, CTDP1, ARLN, STAC, NUDT12,
UBE4B, TPRA1, PLPP6, TMEM14A, TMEM69

Down-regulated or lower (1431):
AADAT, ABCA6, ABCB9, ABR, ACIN1, ACOT7, ACP6, ACSL3, ADAM10, ADAMTS15, ADAMTS9, ADARB1, ADCY8, ADD3, ADI1, ADNP, AFAP1, AFF4, AGPAT1, AGPAT3, AIF1L, AKT1, AKT1S1, ALDH16A1, ALDH1A3,
ALDH7A1, ALG12, ALYREF, AMACR, AMMECR1, AMMECR1L, AMOTL1, ANGPTL2, ANKRD28, ANKRD44, ANKRD52, ANLN, ANO1, ANO6, ANP32B, AOPEP, AP1M1, AP5B1, APCDD1L, APOBEC3B, APOD, ARAP3, ARFGAP2, ARHGAP1, ARHGAP11A,
ARHGAP19, ARHGAP21, ARHGAP31, ARHGAP33, ARHGEF11, ARHGEF2, ARHGEF26, ARHGEF39, ARHGEF40, ARHGEF9, ARID1A, ARID1B, ARL13B, ARL6IP1, ARNT2, ARPC1B, ARSJ, ASF1B, ATAD1, ATAD2, ATF5, ATF7, ATN1, ATOH8, ATP2A2,
ATP9A, ATRAID, ATXN1L, ATXN2L, AURKA, AURKB, AXL, B3GNT7, B4GALT2, BACE1, BACE2, BAMBI, BARD1, BAZ1A, BAZ1B, BCAP29, BCL2L12, BCL9, BCLAF1, BIN3, BIRC5, BLM, BMPR1B, BORA, BRCA1,
BRCA2, BRD1, BRD2, BRD9, BRF1, BRIP1, BRPF3, BTBD3, BTBD6, BUB1, BUB3, C12orf57, C1orf198, C1orf21, C1R, C21orf58, C22orf39, C5orf34, CACYBP, CADM4, CADPS, CALD1, CALHM2, CALM3, CAMK4,
CANX, CAPN1, CAPN5, CAPRIN1, CASP8AP2, CAVIN3, CBFB, CBR3, CBX2, CBX3, CBX5, CCAR1, CCDC138, CCDC14, CCDC18, CCDC22, CCDC34, CCDC74A, CCDC9B, CCNA2, CCNB2, CCND1, CCNF, CCSAP, CCT5,
CD109, CD96, CDAN1, CDC20, CDC25B, CDC42EP3, CDC45, CDC6, CDCA2, CDCA3, CDCA4, CDCA5, CDCA7, CDCA8, CDH11, CDH13, CDH19, CDH2, CDK1, CDK19, CDK2, CDK2AP1, CDK4, CDK5RAP2, CDKN1B,
CDKN3, CDT1, CELF2, CELSR1, CEMIP2, CENPA, CENPC, CENPE, CENPF, CENPI, CENPM, CENPN, CENPO, CENPP, CENPU, CEP128, CEP131, CEP135, CEP152, CEP192, CEP295, CEP55, CEP72, CEP78, CEP85,
CERS2, CERT1, CFLAR, CGGBP1, CHAF1A, CHAF1B, CHAMP1, CHD3, CHD6, CHEK1, CHKB, CHL1, CHN1, CHRM3, CHST3, CHSY1, CHTF18, CIITA, CILK1, CIP2A, CIZ1, CKAP2L, CKAP4, CKAP5, CKS1B,
CKS2, CLASP1, CLMN, CLMP, CLSPN, CMPK1, CNIH2, CNNM3, CNOT3, CNPY2, CNPY3, CNTNAP1, CNTNAP3, CNTNAP3B, COL11A1, COL11A2, COL16A1, COL18A1, COL19A1, COL4A1, COL4A2, COL6A1, COL8A1, COLGALT1, COMT,
COQ2, COX8A, CPNE8, CPSF1, CPSF7, CREBBP, CRELD2, CRTAP, CRYL1, CSE1L, CSGALNACT1, CSRP2, CSTF2T, CTCF, CTHRC1, CTNNA1, CTNNBIP1, CTNND1, CTPS1, CTSC, CTSK, CUL1, CUL7, CUX1, CX3CL1,
CYB561, CYB561A3, CYB5B, CYB5R2, CYP7B1, DAAM2, DAB2IP, DAG1, DAND5, DAZAP1, DBF4, DBF4B, DCAF15, DCAF7, DCK, DCP1A, DCPS, DCTD, DDB2, DDIAS, DDOST, DDR1, DDR2, DDX11, DDX17,
DDX20, DDX39A, DDX39B, DDX42, DDX5, DDX51, DDX6, DEAF1, DEK, DELE1, DENND1B, DENND2B, DENND4B, DEPDC1, DEPDC1B, DEPDC7, DGCR8, DHCR24, DHDDS, DHFR, DHRS3, DHTKD1, DHX15, DHX30, DHX9,
DIAPH2, DIAPH3, DICER1, DIP2A, DKC1, DLG5, DLGAP5, DLX1, DLX6, DMPK, DMRT2, DMTN, DNAAF3, DNAH9, DNAJB11, DNAJC5, DNAJC9, DNMT1, DNMT3A, DNPEP, DOCK1, DOCK5, DOCK7, DOK1, DOLPP1,
DPP7, DPY19L1, DSCC1, DSG2, DSN1, DSTYK, DTL, DTYMK, DUS3L, DUT, DVL3, DYNC2I2, DZIP1, DZIP1L, E2F1, E2F2, E2F3, E2F8, ECE1, ECH1, ECM1, ECT2, EEF1B2, EFEMP2, EFNB2,
EGR3, EHBP1, EI24, EIF2AK2, EIF4G2, ELAVL1, ELMO1, ELP6, EMP2, EMP3, ENG, ENTPD6, EPB41L2, EPHA3, EPHB3, EPHB4, ERAP1, ERAP2, ERBB2, ERBB3, ERCC6L, ERGIC3, ESCO2, ESPL1, ESYT1,
ESYT2, ETV4, ETV5, EWSR1, EXO1, EXOSC10, EXTL1, EZH2, FABP7, FADS2, FAM111A, FAM111B, FAM120C, FAM135B, FAM168A, FAM219B, FAM78B, FANCA, FANCD2, FANCG, FANCI, FAR2, FARP1, FARP2, FBF1,
FBLN7, FBN1, FBXL17, FBXO5, FBXO7, FBXO9, FBXW2, FDPS, FEN1, FFAR3, FGF13, FGFRL1, FHDC1, FIGNL1, FIRRM, FKBP10, FKBP3, FKBP9, FLOT1, FLRT3, FLT1, FMNL3, FMR1, FOSL1, FOXC1,
FOXM1, FOXN2, FOXRED2, FREM2, FRMD5, FRMD8, FSCN1, FSTL1, FURIN, FUS, FZD1, FZD6, FZD7, GAL3ST4, GANAB, GAS1, GAS7, GASK1B, GEN1, GGCT, GGNBP2, GINS1, GINS2, GINS3, GINS4,
GLI2, GLI3, GLMP, GLOD4, GMNN, GMPPB, GNA11, GNAS, GNB1, GNB4, GNG12, GNG2, GOSR1, GPBP1, GPC1, GPC6, GPD2, GPR107, GPR37, GPRC5B, GPSM1, GPSM2, GPX1, GPX7, GPX8,
GRIK5, GRK2, GRM8, GSDMD, GSN, GTF2I, GTF3C6, GTSE1, GUCD1, H2AX, H2AZ1, H2AZ2, H3-3B, HACL2, HAND2, HAS2, HAT1, HAUS1, HAUS2, HAUS7, HAUS8, HCFC1, HDAC10, HDGF, HDGFL3,
HERC2, HEXIM1, HGSNAT, HIPK2, HIPK3, HIRIP3, HJURP, HLA-DMA, HLA-DMB, HLA-DOA, HLA-DRA, HMCN1, HMG20A, HMG20B, HMGB2, HMGCR, HMGN1, HMGN2, HMGXB4, HMMR, HNRNPA3, HNRNPAB, HNRNPC, HNRNPD, HNRNPF,
HNRNPH1, HNRNPH3, HNRNPL, HNRNPM, HNRNPR, HNRNPU, HNRNPUL1, HNRNPUL2, HOMER3, HOXA10, HP1BP3, HPS5, HR, HRAS, HRNR, HSP90AA1, HSPA8, HSPH1, HTRA1, HYI, HYOU1, IFI16, IFITM10, IFNB1, IFNGR2,
IGF1R, IGF2BP2, IGFBP5, IGSF3, IL1RAP, INCENP, INO80E, INPP5F, INPPL1, IPO9, IQGAP3, IRAK1, IRF2BP1, ITGA6, ITGA9, ITGB3BP, ITGB8, ITIH6, ITPK1, ITPKB, ITPRID2, ITPRIPL2, IVNS1ABP, JADE2, JPT2,
KANK1, KAT2B, KAT6A, KBTBD2, KCNMA1, KCNN4, KCTD15, KDM3B, KDM4A, KHDRBS3, KHSRP, KIAA0040, KIAA1549L, KIAA1755, KIF11, KIF15, KIF16B, KIF18B, KIF20B, KIF22, KIF23, KIF24, KIF2C, KIF4A, KIF5B,
KIFC1, KIRREL1, KLF9, KLHL42, KMT5A, KNL1, KNSTRN, KNTC1, KPNA2, KPNB1, LAMA4, LAMB1, LBR, LEF1, LGALS7B, LHFPL6, LIF, LIMCH1, LIN9, LMF2, LMNB1, LMNB2, LMO7, LMTK1, LOC102724560,
LONRF2, LOXL2, LOXL3, LPCAT2, LRATD2, LRIG1, LRIG3, LRP8, LRR1, LRRC41, LRRC8D, LRRK2, LSAMP, LSM3, LSM5, LTBP3, LTBR, LUC7L2, LYPD1, LZTS1, LZTS2, MACROH2A1, MAD2L1, MAG, MAGED1,
MAGED2, MAGT1, MALT1, MAMDC4, MAML2, MAN2A2, MANF, MANSC1, MAP3K1, MAP3K20, MAP3K6, MAP4K4, MARCHF7, MARCKSL1, MARVELD1, MASTL, MAU2, MAZ, MBD4, MBD6, MBOAT7, MC1R, MCCC2, MCM10, MCM3,
MCM4, MCM5, MCM6, MCM7, MCM8, MCMBP, MCRIP1, MDFIC, MDM2, MECP2, MED24, MEF2A, MEF2C, MEIS2, MELK, MELTF, MEPCE, MEX3C, MGAT5B, MGLL, MGME1, MIA, MICALL1, MIS18BP1, MKI67,
MLEC, MLH1, MMP14, MMP16, MMP17, MMS22L, MND1, MOK, MORC4, MOSMO, MPDU1, MPHOSPH9, MPZ, MRC2, MRM2, MRPL49, MSH6, MSL1, MTA2, MTBP, MTCL2, MTMR4, MUSK, MXD3, MYBL2,
MYD88, MYH10, MYO10, MYO19, MYO5A, MYOF, MZT2A, MZT2B, NAA40, NABP2, NACC1, NACC2, NAGA, NAP1L4, NASP, NAV1, NCALD, NCAPD2, NCAPD3, NCAPG, NCAPG2, NCAPH, NCAPH2, NCK2, NCOA2,
NCOA3, NDC80, NDE1, NECTIN4, NEIL3, NEK2, NELFCD, NEMP1, NES, NFATC2, NFATC2IP, NFIX, NFKB1, NFYC, NHSL1, NIBAN1, NID1, NIPSNAP2, NISCH, NLGN1, NLGN2, NME4, NNT, NOL4L, NONO,
NOP56, NOTCH1, NQO1, NR2F1, NRBP2, NRCAM, NRP1, NRXN3, NSD1, NSD2, NSMCE4A, NT5C, NT5E, NTM, NUCKS1, NUDT1, NUDT4, NUF2, NUMA1, NUP107, NUP188, NUP43, NUP50, NUP85, NUP93,
NUSAP1, NXF1, OBSL1, ODF2, OLFML3, OPHN1, OPRD1, OSBPL10, OTUB1, OTUD4, OXCT1, P3H1, P3H3, PABIR2, PABPC1L, PABPN1, PACSIN2, PAF1, PAIP1, PAPSS2, PAQR4, PARPBP, PARVA, PAXIP1, PBDC1,
PBK, PBX2, PBX3, PCBP2, PCBP4, PCDH10, PCDH7, PCDHB14, PCDHB16, PCDHB8, PCDHGB7, PCDHGC3, PCGF3, PCLAF, PCNA, PCNT, PCOLCE, PDCD7, PDCL3, PDE10A, PDE1C, PDGFA, PDIA3, PDIA4, PDIA6,
PDS5A, PDXDC1, PDZRN3, PEF1, PER3, PEX14, PFKFB3, PGLS, PGM1, PHACTR4, PHETA2, PHF19, PHF2, PHGDH, PHLDB1, PHPT1, PIF1, PIGG, PIK3R1, PIMREG, PIP4K2B, PITPNM2, PKD1, PKDCC, PKMYT1,
PKN3, PLCB1, PLCD4, PLCE1, PLD2, PLEKHA4, PLK1, PLK4, PLOD1, PLOD3, PLP1, PLP2, PLXNB1, PLXNB2, PLXNB3, PMEPA1, PMF1-BGLAP, PMP2, PNRC2, POC1A, PODXL, POFUT1, POGLUT3, POLA2, POLD3,
POLDIP3, POLE, POLGARF, POLK, POLR1A, POLR1B, POLR2A, POM121, POM121C, POMK, PON2, POPDC1, POU3F2, PPFIBP1, PPIB, PPIH, PPM1F, PPP1CA, PPP1R8, PPP2R3B, PPP5C, PRC1, PRKAR1A, PRKD1, PRKD2,
PRKDC, PRMT7, PRNP, PRPF38A, PRPF8, PRPSAP1, PRR11, PRRC2A, PRRX1, PSIP1, PSMC3IP, PSPC1, PSRC1, PTBP1, PTCHD4, PTGFRN, PTGR3, PTMS, PTN, PTPN9, PTPRA, PTPRJ, PTPRZ1, PTTG1, PURA,
PXDN, PXMP2, PXYLP1, PYGB, PYGL, QARS1, QKI, RAB15, RAB33B, RAB43, RABL6, RACGAP1, RAD18, RAD21, RAD51AP1, RAD54L, RALY, RAMP1, RAN, RANBP1, RANGAP1, RAPH1, RASSF8, RBL1, RBM10,
RBM12, RBM14-RBM4, RBM15B, RBM23, RBM25, RBM3, RBM39, RBM5, RBM6, RBM8A, RBMS1, RBMX, RCAN1, RCAN2, RCC1, RCC2, RCCD1, RECQL, RECQL4, REEP3, RERE, RFC2, RFC3, RFC4, RFC5,
RFTN1, RFWD3, RGMA, RGS12, RHOJ, RIN3, RMI2, RNASE12, RNASEH2A, RNASEH2C, RNF145, RNF157, RNF26, RNF5, RNPEP, ROCK2, RPN1, RPRD2, RRBP1, RRM1, RRM2, RSF1, RTF1, RTKN, RTKN2,
RTL6, RTTN, RUMY2, RUMY4, RUSC1, S100A1, S100A13, S100B, S1PR2, SAAL1, SACK1D, SAE1, SAPCD2, SASH1, SCAF11, SCARB1, SCARB2, SCARF2, SCMH1, SCRN1, SDC2, SDC3, SEC14L2, SEC16A, SEC24D,
SELENON, SELENOW, SEMA3A, SEMA3B, SEMA4C, SEMA5A, SENP3, SEPTIN2, SEPTIN8, SERPINA3, SERPINH1, SERTAD4, SESTD1, SET, SETBP1, SETD2, SF1, SF3A1, SF3A2, SF3B3, SFPQ, SFXN1, SFXN5, SGCB, SH2B3,
SH3D19, SH3KBP1, SH3PXD2A, SH3TC2, SHCBP1, SHISA4, SHISA5, SHISAL1, SHMT1, SHMT2, SHROOM1, SHROOM2, SHROOM4, SHTN1, SIPA1L2, SIRPA, SKA1, SKA2, SKA3, SLAIN1, SLBP, SLC12A7, SLC1A4, SLC25A10, SLC25A15,
SLC25A5, SLC26A2, SLC30A2, SLC35B1, SLC35B2, SLC35E2B, SLC44A1, SLC4A2, SLC4A7, SLF2, SLITRK6, SLTM, SMARCA1, SMARCA4, SMARCB1, SMARCC1, SMARCD1, SMARCE1, SMC1A, SMC4, SMC5, SMCHD1, SMG5, SMG9, SMOX,
SMPD4, SMTN, SMURF1, SNED1, SNN, SNRPA1, SNRPB, SNRPB2, SNTB1, SNX1, SNX10, SNX5, SNX7, SOCS6, SON, SORBS2, SORBS3, SOX2, SOX5, SOX6, SP2, SP3, SPACA6, SPAG5, SPARC,
SPATA13, SPATA20, SPATS2L, SPDL1, SPINDOC, SPPL2B, SPPL3, SPRY2, SPRY4, SPTBN1, SRGAP2, SRGAP2B, SRGAP2C, SRP68, SRPK1, SRPRA, SRPX, SRRM2, SRRT, SRSF1, SRSF10, SRSF3, SRSF4, SRSF5, SRSF6,
SSC5D, SSH1, SSRP1, ST3GAL4, ST3GAL5, ST6GAL1, ST6GALNAC2, ST8SIA5, STAG2, STIL, STK32B, STK39, STMN1, STRA6, STRN4, SUCLG2, SUMO2, SUN2, SUPT16H, SURF4, SUSD5, SUV39H1, SUZ12, SV2A, SVIL,
SYDE1, SYNE2, SYNE3, SYNM, SYTL5, TACC3, TAF1, TAF4, TANC1, TAOK1, TARDBP, TASOR, TBX2, TCERG1, TCF12, TCF19, TCF25, TCF7L1, TCF7L2, TCOF1, TDRD7, TEDC1, TEDC2, TENM3, TFAP2C,
TFDP1, TGFA, TGFB1I1, TGFBI, THEM4, THOP1, TICRR, TIMELESS, TIMP3, TJAP1, TK1, TLCD3A, TLE5, TLK2, TLR4, TM9SF1, TM9SF4, TMED2, TMEM106C, TMEM171, TMEM201, TMEM214, TMEM222, TMEM237, TMEM39A,
TMEM63A, TMEM64, TMEM87A, TMEM87B, TMEM98, TMPO, TMPRSS4, TMTC2, TNFRSF19, TNFSF12, TNPO2, TNPO3, TNS2, TNS3, TOE1, TONSL, TOP2A, TOPBP1, TOR1A, TOR1AIP1, TOR3A, TP53, TP53I13, TPGS2, TPM1,
TPM2, TPM3, TPX2, TRA2B, TRAIP, TRAM2, TRANK1, TRIB2, TRIL, TRIM14, TRIM28, TRIM38, TRIM47, TRIM65, TRIM9, TRIOBP, TRIP12, TRIP13, TRMU, TROAP, TRPM3, TRPV4, TSHZ1, TSPAN11, TSPAN14,
TTC28, TTF2, TTK, TUBA1C, TUBA3C, TUBB, TUBB2A, TUBB2B, TUBB4B, TUBB6, TUBGCP3, TUG1, TXLNA, TXNDC12, TXNDC15, TXNDC5, TYK2, TYMS, U2AF2, UBAC1, UBALD2, UBASH3B, UBE2C, UBE2S, UBE2T,
UBE2Z, UBQLN4, UBR7, UBTF, UBXN2A, UGP2, UHRF1, UHRF2, UNG, UNK, USF2, USP1, USP11, USP22, USP25, USP36, USP6NL, UTRN, UXS1, UXT, VBP1, VCAN, VEZF1, VGLL4, VPS13B,
VPS35L, VRK1, WASF2, WDFY2, WDHD1, WDR13, WDR62, WDR76, WDR82, WEE1, WNT5A, WSB2, WWP2, WWTR1, XBP1, XPO4, XRCC1, XRCC2, XRCC5, YAP1, YBX1, ZBTB1, ZC3H7A, ZC3H7B, ZC3HAV1,
ZCCHC24, ZDHHC20, ZEB2, ZFP91, ZFX, ZGRF1, ZMYM3, ZMYND15, ZMYND8, ZNF107, ZNF24, ZNF326, ZNF362, ZNF367, ZNF436, ZNF521, ZNF532, ZNF608, ZNF618, ZNF629, ZNF714, ZNF736, ZNF738, ZNF76, ZNF804A,
ZNF827, ZNF85, ZNF92, ZWILCH, ZWINT, ZYX

Set: GSE206984 1 V 0 BORTEZOMIB HUMAN
Study: GSE206984
